ATP5MC1
Homo sapiens, CM4AI KOLF21J CRISPRi Gene Perturbation Atlas, Harmonizome

Up-regulated genes (201):
ACOT12, ADAMTS3, ADAMTSL5, ADRM1, ALOX5AP, ANKRD33, ANKRD46, AP2S1, APOL3, AQP1, ASGR2, BFSP2, C21orf91, C22orf42, C5AR2, C6orf58, C9orf152, CARD16, CARD9, CARNS1, CATSPERH, CCDC17, CCNA1, CD22, CEP295NL,
CFAP126, CFAP45, CGB2, CHRNA10, CIMAP1A, CKB, CORT, CPA2, CST4, CYP3A4, CYP4A22, DDI1, DEFB108B, DLK2, DLX5, DMRT3, DNAI7, DPEP2, DRC11L, DUSP8, EDAR, EEF1E1, ENPP3, EPGN, ESX1,
F2RL2, FAM178B, FAM90A11, FER1L6, FMO2, FSCN2, FSHR, FYB2, GATA2, GCM2, GGT5, GK3, GOLGA8K, GPR142, GPR35, GPR37L1, GPRC5A, GRK2, H3-7, H3C14, H3C6, H4C15, HBA2, HRC, HTR3B,
IFT25, IGFL3, IL17REL, IL1RN, IL31RA, INSR, ITGA8, ITGAL, KANSL3, KAZALD1, KCNA2, KCTD9, KIDINS220, KIF19, LDHD, LMX1A, LMX1B, LRRC73, LRRD1, LRRK2, LYVE1, MARCOL, MCOLN1, MFAP5, MLIP,
MS4A13, MTCP1, MYBPC2, MYH13, MYL12A, NDE1, NDUFAF8, NEUROD1, NEUROG3, NFS1, NLRP14, NOTCH2NLB, NPW, NR2F2, NRSN1, NUGGC, NYAP1, OLIG3, OPRL1, OR52N4, OR56B2, OR8J1, OXGR1, PAK1, PCDHA8,
PCDHAC2, PGA5, PIK3R6, PIN4, PLEK2, POPDC2, PPP1R3G, PRDM6, PRDM7, PRPH, PRR35, PRR4, PRSS37, PSMD2, PSMD6, PTGR1, PWP2, QRFP, RAB3C, RAET1E, RAX, RBP4, RERGL, RESP18, RIMBP3C,
RNF39, RPP25, RSPO3, S100B, S100Z, SCRT2, SDR9C7, SEL1L2, SELE, SEPTIN12, SETX, SIRPB1, SLC22A14, SLC22A25, SLC2A2, SLC45A2, SLCO2B1, SNAP23, SOSTDC1, SPAM1, SPATA31H1, SPINK1, SPMAP1, SRPK1, STX11,
SYCP2, SYNE3, TBC1D26, TBC1D28, TBPL2, TBX20, TBX5, TEX48, TLR4, TM4SF1, TMEM191B, TMEM260, TMEM273, TMEM52B, TMIGD1, TNFSF15, TRADD, TTC16, ULBP3, USH1G, VCX3A, WDR6, WNT7A, YIPF7, ZNF385A,
ZNF738
